Set: AD-16-HL96_0.01uM
Species: Homo sapiens
Database: Harmonizome dataset NIBR DRUG-seq U2OS MoA Box Gene Expression Profiles
Description: Dose=0.01uM, Nannocystin A, Elongation factor 1 alpha 1 inhibitor targeting EEF1A1 (Novartis, 132087316)
Link: https://pubchem.ncbi.nlm.nih.gov/compound/132087316
Set type: drug perturbation
Association: gene-drug perturbation associations by differential expression of gene following drug perturbation
Measurement: gene expression by RNA-seq

Increased expression (64):
- UBC (ubiquitin C)
- DAD1 (defender against cell death 1)
- ID1 (inhibitor of DNA binding 1)
- CDC20 (cell division cycle 20)
- VGF (VGF nerve growth factor inducible)
- SLC25A21 (solute carrier family 25 member 21)
- SNAPC1 (small nuclear RNA activating complex polypeptide 1)
- TUBA1C (tubulin alpha 1c)
- TUBB4B (tubulin beta 4B class IVb)
- AUP1 (AUP1 lipid droplet regulating VLDL assembly factor)
- CLIC1 (CLIC family member 1)
- HRNR (hornerin)
- SNRPC (small nuclear ribonucleoprotein polypeptide C)
- PEA15 (proliferation and apoptosis adaptor protein 15)
- SPCS1 (signal peptidase complex subunit 1)
- TNFRSF12A (TNF receptor superfamily member 12A)
- RERGL (RERG like)
- IL11 (interleukin 11)
- TUBB (tubulin beta class I)
- ID3 (inhibitor of DNA binding 3)
- TARDBP (TAR DNA binding protein)
- HDGF (heparin binding growth factor)
- TAGLN (transgelin)
- RPS2 (ribosomal protein S2)
- HM13 (histocompatibility minor 13)
- YBX3 (Y-box binding protein 3)
- IRAK1 (interleukin 1 receptor associated kinase 1)
- SLC3A2 (solute carrier family 3 member 2)
- PPP1R14B (protein phosphatase 1 regulatory inhibitor subunit 14B)
- TRAP1 (TNF receptor associated protein 1)
- EIF1 (eukaryotic translation initiation factor 1)
- SLC52A2 (solute carrier family 52 member 2)
- GAPDH (glyceraldehyde-3-phosphate dehydrogenase)
- TMX2 (thioredoxin related transmembrane protein 2)
- ATP6V0B (ATPase H+ transporting V0 subunit b)
- TAGLN2 (transgelin 2)
- GNG5 (G protein subunit gamma 5)
- TUBA1B (tubulin alpha 1b)
- HLA-E (major histocompatibility complex, class I, E)
- TXNRD2 (thioredoxin reductase 2)
- NME1 (NME/NM23 nucleoside diphosphate kinase 1)
- PHF5A (PHD finger protein 5A)
- CSRP1 (cysteine and glycine rich protein 1)
- MED10 (mediator complex subunit 10)
- LBHD1 (LBH domain containing 1)
- MT2A (metallothionein 2A)
- TIMP1 (TIMP metallopeptidase inhibitor 1)
- SYP (synaptophysin)
- BEX2 (brain expressed X-linked 2)
- MRPL24 (mitochondrial ribosomal protein L24)
- FRG2C (FSHD region gene 2 family member C)
- RBM8A (RNA binding motif protein 8A)
- RPS19BP1 (ribosomal protein S19 binding protein 1)
- HNRNPF (heterogeneous nuclear ribonucleoprotein F)
- MRPS18B (mitochondrial ribosomal protein S18B)
- DAGLB (diacylglycerol lipase beta)
- HNRNPM (heterogeneous nuclear ribonucleoprotein M)
- NT5C (5', 3'-nucleotidase, cytosolic)
- PXDNL (peroxidasin like)
- CHLSN (cholesin)
- SNRPB (small nuclear ribonucleoprotein polypeptides B and B1)
- AIMP2 (aminoacyl tRNA synthetase complex interacting multifunctional protein 2)
- NOP56 (NOP56 ribonucleoprotein)
- ACTG1 (actin gamma 1)

Decreased expression (67):
- RPS4X (ribosomal protein S4 X-linked)
- SCD (stearoyl-CoA desaturase)
- RPS3 (ribosomal protein S3)
- PDXK (pyridoxal kinase)
- RPS5 (ribosomal protein S5)
- RPL13A (ribosomal protein L13a)
- RPL32 (ribosomal protein L32)
- ERG28 (ergosterol biosynthesis 28 homolog)
- RPL18 (ribosomal protein L18)
- RPS11 (ribosomal protein S11)
- CCDC167 (coiled-coil domain containing 167)
- FDFT1 (farnesyl-diphosphate farnesyltransferase 1)
- CPA4 (carboxypeptidase A4)
- RPL10A (ribosomal protein L10a)
- AKR7A2 (aldo-keto reductase family 7 member A2)
- RPS18 (ribosomal protein S18)
- MICA (MHC class I polypeptide-related sequence A)
- RPL27A (ribosomal protein L27a)
- PINK1 (PTEN induced kinase 1)
- PDLIM1 (PDZ and LIM domain 1)
- SYTL1 (synaptotagmin like 1)
- RPS7 (ribosomal protein S7)
- PTRHD1 (peptidyl-tRNA hydrolase domain containing 1)
- RPS19 (ribosomal protein S19)
- RNF138 (ring finger protein 138)
- TSPO (translocator protein)
- RPL18A (ribosomal protein L18a)
- RPL15 (ribosomal protein L15)
- RPL23 (ribosomal protein L23)
- PAFAH1B3 (platelet activating factor acetylhydrolase 1b catalytic subunit 3)
- TPM1 (tropomyosin 1)
- NNMT (nicotinamide N-methyltransferase)
- TMEM160 (transmembrane protein 160)
- VKORC1 (vitamin K epoxide reductase complex subunit 1)
- EDN2 (endothelin 2)
- MAB21L4 (mab-21 like 4)
- RPL5 (ribosomal protein L5)
- QPRT (quinolinate phosphoribosyltransferase)
- RPS17 (ribosomal protein S17)
- CLPTM1L (CLPTM1 like)
- TRAPPC1 (trafficking protein particle complex subunit 1)
- ZNF749 (zinc finger protein 749)
- RPL28 (ribosomal protein L28)
- RPS8 (ribosomal protein S8)
- DEF8 (differentially expressed in FDCP 8 homolog)
- MRPL14 (mitochondrial ribosomal protein L14)
- GSN (gelsolin)
- RPS29 (ribosomal protein S29)
- MUSK (muscle associated receptor tyrosine kinase)
- HMGCS1 (3-hydroxy-3-methylglutaryl-CoA synthase 1)
- RBP1 (retinol binding protein 1)
- SH3BP5 (SH3 domain binding protein 5)
- DYSF (dysferlin)
- SLC25A3 (solute carrier family 25 member 3)
- SSC4D (scavenger receptor cysteine rich family member with 4 domains)
- SDF2L1 (stromal cell derived factor 2 like 1)
- URGCP-MRPS24 (URGCP-MRPS24 readthrough)
- ZCCHC24 (zinc finger CCHC-type containing 24)
- MSMO1 (methylsterol monooxygenase 1)
- MVD (mevalonate diphosphate decarboxylase)
- CDC42EP3 (CDC42 effector protein 3)
- NPC2 (NPC intracellular cholesterol transporter 2)
- TPT1 (tumor protein, translationally-controlled 1)
- JUND (JunD proto-oncogene, AP-1 transcription factor subunit)
- NPLOC4 (NPL4 homolog, ubiquitin recognition factor)
- CXCL14 (C-X-C motif chemokine ligand 14)
- EIF3L (eukaryotic translation initiation factor 3 subunit L)
